# HDAC11

Organism: Homo sapiens
Source: CM4AI KOLF21J CRISPRi Gene Perturbation Atlas, Harmonizome

Up-regulated genes (211):
ABCA6, ADAM18, ANAPC7, ANGPTL1, ANKRD30B, ANXA8, AP2A2, APC2, APOD, APRT, AQP7, ARL13A, ARMH2, AWAT2, BCAS1, BCCIP, BRDT, C10orf53, CABP7, CAMKV, CAMSAP1, CCDC154, CCDC166, CCN5, CCNA1,
CDH19, CELA3A, CHRM4, CIMIP2A, CLCA2, CLDN16, CLEC5A, CRB1, CSKMT, CTAGE1, CTSB, CXCR4, CXCR6, DIO3, DLK1, DLX1, DNAAF6, DNAH5, DSG3, E2F1, EFCAB12, ENTREP3, EOMES, ESAM, EZHIP,
FCMR, FCN1, FGF16, FITM1, FOXA1, FOXN4, GABRA4, GBP2, GBP4, GCFC2, GCSAM, GFRA4, GIP, GJB1, GK3, GLYATL1B, GOLGA6A, GOLGA8R, GPBAR1, GPR26, GSTA1, GXYLT1, H2BW2, HES7, HOPX,
HTD2, IHO1, IL17B, IL23R, IL27, IL36G, IL5RA, INHA, ITGA8, ITGAL, KCNK3, KCNMB1, KLF2, KLF7, KLHL33, KLHL35, KLHL6, KLK15, KLK7, KRT86, KRTAP5-5, LGALS8, LGSN, LHX5, LILRB5,
LOXL4, LRCOL1, LRRC43, LRRC51, LSP1, LTB, LTF, MAGEB17, MAGEC3, MEIOSIN, MEOX1, MIMS2, MIOX, MMP12, MNT, MOS, MRPL52, MS4A4A, MUC15, MYO1G, MYOZ2, NDNF, NEURL3, NPIPA8, NPTN,
NR4A3, NUTF2, OR10A2, OR2AG2, OR51I2, PADI3, PARP3, PCDHGB4, PFN1, PGAM4, PGAM5, PGGHG, PKP1, PLAAT2, PLEKHG4B, PLPP4, POPDC2, POTEJ, PPIAL4H, PROSER1, PROX2, PRTN3, PTGFR, PTP4A1, RAD9B,
RANBP10, RANBP9, RELA, RGPD5, RHOXF2B, RNF183, ROR2, SCN3B, SENP5, SERPINA5, SIGLEC9, SKOR1, SLC2A7, SLC38A9, SLC52A1, SLC5A7, SNRPB, SP7, SPAAR, SPAG6, SPATS1, SPINK4, SPTA1, SRD5A2, SSMEM1,
SSNA1, ST6GALNAC1, STING1, STRA6, STX6, SYCE3, SYT15, TANGO2, TBXT, TCEAL7, TCF7L1, TEX19, TGM4, THSD4, TICAM2, TLE7, TLX3, TMEM121, TMEM273, TPSB2, TRPM1, TSHR, TSKS, TUBGCP4, UBAC1,
UGT1A8, VPS8, XCL1, ZACN, ZBTB7A, ZFYVE9, ZNF503, ZNF599, ZNF705D, ZNF768, ZNF98
